Organism: Mus musculus
Source: Enrichr library RummaGEO DrugPerturbations 2025
Set type: genes differentially expressed after treatment with a drug or compound
Resource: https://rummageo.com/

Up-regulated or higher (20):
Akt2 Fasl Cxcr5 Tbx21 Selplg Trp53 Wdr1 Gpr18 Anxa6 Ltf Dnase1l3 Gm2a Cxcr3 Zap70 Pdia4 Slamf7 Arid5a C1qa Cnp Tmbim6

Down-regulated or lower (139):
Adgrg1 Adgrg3 Ank1 Ankrd40cl Ankrd52 Ap3b2 Atp10b Atp1b2 Atp9a Bclaf3 Bod1 Boll Brsk2 Ca1 Carmil3 Ccdc181 Ccnt1 Cdc42bpg Col18a1 Col9a3 Ddr1 Dennd2c Dntt Dyrk3 E2f6
Eeig2 Eif4ebp3 Elane Epb41l1 Esyt3 Fbxw10 Fgfbp3 Frs3 Rufy3 G2e3 Garnl3 Gata2 Gatm Gfi1b Glb1l Gpc2 Gpr137c Gpr55 Guf1 Hic1 Hspb6 Ido1 Il1rap Itga6 Jade3
Jag2 Kit Klhdc10 Klhl8 Lman1l Lmntd2 Lrrc23 Lrrc75a Lurap1 Mast1 Mfsd2b Mical3 Mlxipl Mocos Morn1 Morn3 Pfn2 Msantd5 Muc13 Muc6 Nckap1 Nicn1 Nkrf Npas1 Opalin
OR11L1 OR12D3 Otub2 Pacsin3 Pak1ip1 Pcsk1 Pde4d Per1 Perm1 Pla2g4e Plcb3 Plppr3 Pms1 Ppp2r3a Prickle1 Prkab2 Prkar2b Prkci Prrg4 Prss50 Prss53 Prtn3 Rab11fip2 Ralgps1 Rcan1
Sack1e Sapcd2 Scin Sema6c Serac1 Sfmbt2 Shb Slc22a3 Slc25a47 Slc29a2 Slco4a1 Sos1 Spns3 Spred1 Srsf5 Tagln Tarbp1 Tars3 Tet1 Tex13b Tfpi Tgfb3 Tgfbr3l Tigd5 Tle2
Tmem240 Tmem267 Tmem81 Tnfaip2 Tnfsf9 Trip6 Tspo2 Vasn Wfikkn1 Zbtb39 Zcchc12 Zfp382 Zfp661 Zmym4

Gene list: GSE139948 3 V 4 METFORMIN MOUSE
Study: GSE139948
